Mifepristone-300 mg/kg in Corn Oil-Rat-Liver-0.25d
Rattus norvegicus, Enrichr library DrugMatrix

Set type: genes differentially expressed in rat or human cells and tissues after a compound
Resource: https://ntp.niehs.nih.gov/drugmatrix/

Up-regulated or higher (305):
Abcc2, Acaa1b, Acadl, Adamtsl4, Aif1, Ak3, Akr1c14, Akr7a3, Alad, Alas1, Amigo3, Ang, Ap2m1, Apcs, Apoa1, Apoa2, Apoc1, Apoe, Arap1, Arl1, Asgr2, Asic3, Aspg, Atp5mc1, Atp5mc2,
Atp5mc3, Atp5pb, Atp5po, Atp6v1h, Azgp1, Babam2, Bet1, Bkgd, Bnip3l, Bola1, Bsg, Btf3, Bud31, Bzw1, C18h18orf32, C1qb, C5h1orf50, C8b, C9, Cavin3, Ccng1, Cd302, Cib1, Clic2, Copb2,
Cops4, Cox19, Cpn1, Cpt1a, Creg1, Cstb, Ctsl, Cuta, Cxcl1, Cyb5a, Cyp1a2, Cyp2a2, Cyp2c11, Cyp2c22, Cyp2c6, Cyp3a18, Cyp3a23-3a1, Dab2ip, Ddx1, Decr1, Dhrs3, Dnajb9, Dram2, Eci3, Eef1b2,
Eif2s1, Eif2s2, Eif4a1, Eif4e2, Emc3, Ephx1, Esd, Etf1, Fabp7, Fam3a, Fcgrt, Fcna, Fkbp11, Flna, Fuca1, G6pc1, Gabarap, Gadd45a, Gamt, Gch1, Gdf15, Ghdc, Gjb1, Glyatl2, Gmppa,
Grpel1, Gsta2, Gstm1, Gsta3, Gstp1, Gtf2b, Gys2, Hacl1, Hadh, Hmgn1, Hmox1, Hprt1, Hsbp1, Hsd17b2, Hspa8, Hspb8, Iah1, Igfbp2, Inmt, Insig2, Isyna1, Jagn1, Katnbl1, Kcna2, Pnp, Klkb1,
Kynu, Lactb2, Lamtor1, Lsr, Maml3, Manba, Manf, Map2k5, Marchf6, Mat1a, Mfsd2a, Mgat1, Micos10, Mlycd, Mrpl11, Mrpl17, Mrpl32, Mrps24, Msrb1, Mtch2, Myd88, Naxe, Ndfip1, Ndufa5, Ndufb8,
Nedd8, Nek7, Nherf1, Nit1, Nploc4, Npy1r, Nr0b2, Nsa2, Nsun2, Oas1k, Odc1, Olig1, Osbpl9, Osgin1, P2ry2, Pabir1, Papss2, Pdia5, Pebp1, Pelo, Pgap6, Pgrmc1, Phlda3, Phpt1, Pkp2,
Plac8, Plrg1, Pnpla2, Polg2, Polr2i, Pon1, Ppcs, Ppif, Ppp4r3a, Prdx2, Prdx4, Psma1, Psma4, Psma5, Psma6, Psmb10, Psmb2, Psmb3, Psmb7, Psmc1, Psmc2, Psmc4, Psmc5, Psmd11, Psmd12,
Psmd13, Psmd3, Psmd4, Psmd5, Psmd6, Psmd9, Psme1, Psme4, Ptgr1, Ptpn21, Pttg1ip, Pxmp2, Rab11a, Rab5if, Rack1, Rai14, Rapgef4, Rbm25l1, Rbm8a, Rbp1, Retsat, RGD1309362, RGD1564906, RGD1565889, Rheb,
Rnf139, Rnf7, Rnls, Rpl10, Rpl10a, Rps15, Rps3a, Rps6, Rraga, Rrp7a, S100b, Sar1b, Sdc2, Sdf2l1, Sds, Sec23b, Serp1, Serpina3c, Serpina3m, Serpina3n, Serping1, Shmt2, Slc10a1, Slc22a7, Slc25a30,
Slc38a3, Slc7a7, Smim48, Smim7, Snrnp25, Sod1, Sparc, Spcs3, Sptbn1, Srd5a1, Srm, St3gal6, Stbd1, Stmp1, Sub1, Sult1b1, Sult1e1, Sult2a1, Tbca, Timm10, Tln2, Tmed10, Tmed9, Tmem126a, Tmem135,
Tmem14c, Tmem176a, Tmem205, Tnfrsf1a, Tor1a, Tpsb2, Tpt1, Tsku, Tst, Ttc1, Tuba1b, Tubb4b, Ube2l6, Ubr4, UGT1A6, Unc50, Uqcrh, Urah, Use1, Uso1, Usp18, Usp5, Uxt, Vom2r40, Vps25,
Vps29, Xylb, Yipf5, Ypel3

Down-regulated or lower (295):
Secisbp2l Rnase4 Mif Cyp2f4 Enpp3 Smpd1 Plbd2 Tsen34 Slc22a1 Rps8 Nrep Hspa5 Slc38a4 Zfp354a Mvk Ctsc Aox1 Fmo3 Cyp51 Aadac Gbe1 C3 Mxd4 Echs1 Arhgef19
Cxcl12 Ifrd1 Nsdhl Tars1 Hibadh Anp32a Ctdsp1 Prelid1 Chpt1 Ier2 Hmgcs1 Mbl1 Cycs Tspan12 Adh1c Hnrnpm Slco2b1 Pklr Hadhb SULT1C1 Hp Mgat4b Rbm10 Cxxc5 Selenop
Serpind1 Serpina10 Ankrd13c Dnpep Dus1l Stac3 Tmem150a Clpx Slc19a2 Mfn2 Dpp4 Eif5 Cyp8b1 Lypla2 Stag1 F10 Hsd3b7 LOC120101643 Pmpca Pgrmc2 Nlgn2 Mpc1 Adipor2 HSD3B Tm4sf4
Sdhb Dnaaf9 Akr1d1 Ube2b Hmga2 Tgm2 Slc27a2 Vdac2 Lman1 Lamtor2 Pyroxd2 Grhpr Avpr1a Cebpa Scp2 Rpl29 G0s2 Adora3 Inhbe Txnip Cth C2 Tsc22d1 Canx Vegfa
Tent2 Txn1 Pemt Ehhadh Nr3c1 Ftcd Acly Nnt Nipsnap3a Ppp1r3c Slc25a25 Pfdn5 Mrps35 C4bpb Apoa5 Cldn3 Csad Fmo5 Nit2 Tmed7 Cnn3 Pcca Cpb2 Gc Rdh7
Cfi Ybx3 Cyp7a1 Stard10 Ddx6 Nme3 Glod5 Pbld1 Churc1 Rarres2 Glul Nfib Dstn Mtarc2 Calm3 Aadat Hsd17b6 Pgk1 Nrbp2 Cd14 Clp1 Alb Acaa2 Fabp1 Tat
Desi2 Ddc Comt Map4k3 Tmbim6 Spp2 Cisd1 Cops9 Macrod1 Perp Orm1 Nt5e Rpsa Nipsnap1 Mgst1 Acss2 Ugp2 Crot Sdhd Rpl39 Sephs2 P4hb Pts Mrfap1 Cdh1
Ces1c Herpud1 Rps19 Tcea3 C13h1orf115 Pmvk Phb2 C1s Fads1 Rpl12 Nfe2l2 Pacc1 Pkdcc Rps17 Mgmt Ldha Vkorc1 Pdia3 RGD1561181 Nr1h4 Ca3 Amfr Plpp3 Pon2 Lhfpl3
Etfb Acp2 Pah Ldhal1 Amacr Ei24 Idi1 Pdia4 Vmp1 Hao2 Sult1a1 Zfp36l1 Tmpo Prodh2 Acsl4 Tm9sf2 Slc16a1 Rida Sigmar1 Ndufs7 Mrpl15 Nupr1 C4bpa Os9 Prodh1
Son Carhsp1 Rpl23 Ahcy Atp5f1a Zfand6 Hnrnpk Pigr Klf9 Prpsap2 Slc22a18 Fasn Itih4 Ebp Mst1 Tgoln2 Hhex Id2 Mtpn Fgb Fbxo9 Msmo1 Dgat2 Kank1 Atp5f1c
Pck1 Mrpl16 Fth1 Sert1 Pecr Gck Nr1h3 Plg Bckdhb Aldh6a1 Tob2 Lamp2 Pnrc1 Rpl35a Rmnd5a Gsap Gnmt Upb1 Fem1b Fzd5 Wfdc2 Tacr1 Slc38a2 Slc40a1 Acadvl
Vtn Kctd6 Vdac3 Acsl1 Hrg Cdo1 Diaph1 Depp1 Baat Skap2 Bri3 Fmo1 Ctsf Fetub Popdc2 Mvd Cp As3mt Mpst RGD1565157
